Set: Uridine
Species: Homo sapiens
Database: Harmonizome dataset DeepCoverMOA Drug Mechanisms of Action
Link: https://pubchem.ncbi.nlm.nih.gov/compound/6029
Set type: drug perturbation
Association: gene-small molecule associations by differential expression of gene following small molecule perturbation
Measurement: protein expression by mass spectrometry

High expression (100):
- KRT8 (keratin 8)
- OSGIN1 (oxidative stress induced growth inhibitor 1)
- BDNF (brain derived neurotrophic factor)
- NAV2 (neuron navigator 2)
- RBM48 (RNA binding motif protein 48)
- GRHL1 (grainyhead like transcription factor 1)
- PFKFB4 (6-phosphofructo-2-kinase/fructose-2,6-biphosphatase 4)
- EIF5A2 (eukaryotic translation initiation factor 5A2)
- MIDN (midnolin)
- LYST (lysosomal trafficking regulator)
- DAPK2 (death associated protein kinase 2)
- TTLL7 (tubulin tyrosine ligase like 7)
- TBC1D16 (TBC1 domain family member 16)
- TRIM9 (tripartite motif containing 9)
- DOCK11 (dedicator of cytokinesis 11)
- ZNF100 (zinc finger protein 100)
- E2F8 (E2F transcription factor 8)
- GRAMD1A (GRAM domain containing 1A)
- INPP5J (inositol polyphosphate-5-phosphatase J)
- CCN3 (cellular communication network factor 3)
- PCOLCE2 (procollagen C-endopeptidase enhancer 2)
- DIXDC1 (DIX domain containing 1)
- DEPTOR (DEP domain containing MTOR interacting protein)
- LSM11 (LSM11, U7 small nuclear RNA associated)
- WSB1 (WD repeat and SOCS box containing 1)
- ZNF22 (zinc finger protein 22)
- SLC35F6 (solute carrier family 35 member F6)
- MSX2 (msh homeobox 2)
- BCLAF3 (BCLAF1 and THRAP3 family member 3)
- AIRIM (AFG2 interacting ribosome maturation factor)
- COMMD8 (COMM domain containing 8)
- ASTE1 (asteroid structure-specific endonuclease 1)
- DNAH8 (dynein axonemal heavy chain 8)
- ZSCAN29 (zinc finger and SCAN domain containing 29)
- METAP2 (methionyl aminopeptidase 2)
- ZNF543 (zinc finger protein 543)
- POLR2H (RNA polymerase II, I and III subunit H)
- CCDC14 (coiled-coil domain containing 14)
- SH3RF2 (SH3 domain containing ring finger 2)
- ZNF92 (zinc finger protein 92)
- SPC24 (SPC24 component of NDC80 kinetochore complex)
- UBE2C (ubiquitin conjugating enzyme E2 C)
- PGAP4 (post-GPI attachment to proteins GalNAc transferase 4)
- TRIAP1 (TP53 regulated inhibitor of apoptosis 1)
- ARL16 (ARF like GTPase 16)
- NDUFAB1 (NADH:ubiquinone oxidoreductase subunit AB1)
- CEP112 (centrosomal protein 112)
- PSMD4 (proteasome 26S subunit ubiquitin receptor, non-ATPase 4)
- ZNF451 (zinc finger protein 451)
- IFIT3 (interferon induced protein with tetratricopeptide repeats 3)
- CKM (creatine kinase, M-type)
- NABP1 (nucleic acid binding protein 1)
- SPSB3 (splA/ryanodine receptor domain and SOCS box containing 3)
- C6orf132 (chromosome 6 open reading frame 132)
- UBE2E2 (ubiquitin conjugating enzyme E2 E2)
- CLASRP (CLK4 associating serine/arginine rich protein)
- EPOP (elongin BC and polycomb repressive complex 2 associated protein)
- EEF2KMT (eukaryotic elongation factor 2 lysine methyltransferase)
- TPK1 (thiamin pyrophosphokinase 1)
- KIAA0825 (KIAA0825)
- ZNF654 (zinc finger protein 654)
- RARA (retinoic acid receptor alpha)
- TSC22D2 (TSC22 domain family member 2)
- MIEF1 (mitochondrial elongation factor 1)
- ACSL6 (acyl-CoA synthetase long chain family member 6)
- ZNF692 (zinc finger protein 692)
- PHF1 (PHD finger protein 1)
- LMF2 (lipase maturation factor 2)
- TLL2 (tolloid like 2)
- MED8 (mediator complex subunit 8)
- LSM5 (LSM5 homolog, U6 small nuclear RNA and mRNA degradation associated)
- NFE2L3 (NFE2 like bZIP transcription factor 3)
- PROS1 (protein S)
- C1D (C1D nuclear receptor corepressor)
- GAB1 (GRB2 associated binding protein 1)
- RPUSD1 (RNA pseudouridine synthase domain containing 1)
- PIGX (phosphatidylinositol glycan anchor biosynthesis class X)
- DNM1 (dynamin 1)
- METTL9 (methyltransferase 9, His-X-His N1(pi)-histidine)
- ZBTB44 (zinc finger and BTB domain containing 44)
- NF1 (neurofibromin 1)
- MTA1 (metastasis associated 1)
- ATP9A (ATPase phospholipid transporting 9A)
- ATP5PF (ATP synthase peripheral stalk subunit F6)
- RASSF3 (Ras association domain family member 3)
- CLDN3 (claudin 3)
- SMIM26 (small integral membrane protein 26)
- SELENOF (selenoprotein F)
- GVINP1 (GTPase, very large interferon inducible pseudogene 1)
- SERAC1 (serine active site containing 1)
- SP100 (SP100 nuclear body protein)
- NDUFB8 (NADH:ubiquinone oxidoreductase subunit B8)
- ULK1 (unc-51 like autophagy activating kinase 1)
- RPL36AL (ribosomal protein L36a like)
- TFR2 (transferrin receptor 2)
- MRPL50 (mitochondrial ribosomal protein L50)
- YDJC (YdjC chitooligosaccharide deacetylase homolog)
- PRR36 (proline rich 36)
- ANKRD36 (ankyrin repeat domain 36)
- COX5A (cytochrome c oxidase subunit 5A)

Low expression (100):
HSPA1L, KMT2B, POF1B, INO80D, ADCY10, RUSC2, PIP, PTPRB, MYH3, AZGP1, CRIP1, BAHCC1, ZNF362, METTL26, H2AC21, RNF111, TTLL4, ZG16B, MYO7B, ARID5B, RPL26, DOP1A, CRCP, TET1, MAP2K5,
CES2, PKNOX1, CDPF1, MYBPC1, NRBF2, GMCL2, BTBD3, LAPTM4A, ATXN1L, ZNF175, VMP1, FAM133A, MYLK, SPPL2B, GATA6, NR1D2, VGF, CILK1, PBLD, LAMA2, CRELD1, FLYWCH1, TP73, SET, CASP9,
CINP, GUK1, TGFB1I1, ZNF839, MAPK14, FLNB, COL14A1, IRX4, DDAH2, CCSER1, TTYH3, SNTA1, ALG3, HHEX, BDH2, GTF3C6, MISP3, NEIL1, ABHD18, PGBD2, EIF4EBP2, SPOPL, NECTIN1, FZD7, IGFN1,
PDZD11, LYRM7, HAL, SLC38A9, DROSHA, ZNF799, C1orf226, CAPZB, ZFP36, PREX1, RMDN2, CCDC90B, AMPD1, SLC25A26, ZNF623, AMOT, CFAP418, RWDD3, CTDNEP1, ANKRD36C, ACVR2A, CABLES2, SYNE4, SNX29, CASZ1
